Gene set: CPC009 A375 6H-BRD-K12393722-10.0
Species: Homo sapiens
Database: Enrichr library LINCS L1000 Chem Pert
Set type: genes differentially expressed after treatment with a drug or compound
Resource: https://clue.io/

Up-regulated or higher (54):
ADH5, ARID5B, ATP6V0E1, ATXN10, BIRC2, CCKAR, CLDN7, COPS8, COPZ2, COQ8A, CORO1A, CREB1, DICER1, EDA, EMC7, EPS8, ERG, FAIM, FAM135A, GHR, GRN, GTF2H2B, HDC, HOMER2, HSP90B1,
HSPH1, IDH2, IFNGR1, IGFBP1, IGHM, ITGB3, ITGB4, KIF18B, KIRREL1, LAP3, MAPKAPK5, MELK, NOTCH1, NPBWR2, NR2F6, PHKB, PMP22, PMPCA, PNLIPRP2, PTK2B, RARB, RHOV, SGF29, ST3GAL6, TIMCC,
TLCD3A, UTP14A, ZNF148, ZNF586

Down-regulated or lower (13):
- ASAH1 (N-acylsphingosine amidohydrolase 1)
- HNRNPH2 (heterogeneous nuclear ribonucleoprotein H2)
- PVRIG (PVR related immunoglobulin domain containing)
- ZNF821 (zinc finger protein 821)
- COL8A1 (collagen type VIII alpha 1 chain)
- ZNHIT2 (zinc finger HIT-type containing 2)
- TSPAN3 (tetraspanin 3)
- ZNF862 (zinc finger protein 862)
- ZNF783 (zinc finger protein 783)
- DHRS2 (dehydrogenase/reductase 2)
- DVL3 (dishevelled segment polarity protein 3)
- OAZ2 (ornithine decarboxylase antizyme 2)
- H2BC8 (H2B clustered histone 8)
